# CPC006 A549 24H-b675700.cdx-0.04

Organism: Homo sapiens
Source: Enrichr library LINCS L1000 Chem Pert
Set type: genes differentially expressed after treatment with a drug or compound
Resource: https://clue.io/

Up-regulated or higher (60):
PPP1R9A, PHGDH, IGHM, HNF4G, PTMA, CCDC106, HSPH1, BTD, BSPRY, ATXN10, NRXN2, TXNRD1, TCERG1, KNG1, CYP51A1, ANKRA2, MELK, COL1A1, TAF6, IFNGR1, STK38, GAPDH, SPEN, IKBKB, FOXC2,
TERF2IP, STIMATE, FOXM1, ZNF586, ASPN, CD244, CYLD, TAF4, ARHGAP28, CRABP1, HSP90B1, HUS1, ADD1, CILP, NREP, DLGAP2, HOMER2, DPT, DICER1, HUNK, NPAS2, TLCD3A, ARHGEF10, RELB, AOX1,
NUSAP1, BBX, BZW1, PHKB, NPHP4, KLHL26, CCND3, BRD3OS, ATN1, RFC2

Down-regulated or lower (117):
ACKR4, ADAM20, ADAR, ADGRB1, ADK, AJAP1, AKT1, ALDH6A1, ANAPC5, AP3B1, APOA1, ARF1, ARHGAP33, ARHGAP35, ARTN, ATF4, ATP2A3, ATP5PD, ATP6V1D, ATP8B2, ATP9A, B3GALT1, BABAM2, BAHD1, BCAT1,
BLNK, BLOC1S1, BMAL1, BRME1, BTN3A1, CACNA1I, CADM4, CALM3, CAMK2B, CASKIN2, CD47, CD53, CD55, CD68, CDK1, CDKL3, CDKN1C, CDKN2D, CEBPD, CIB2, COLQ, CPNE6, CRYGC, CTAG2, CTNNA1,
DAXX, DEGS1, DHRS7B, DNAH3, DPP4, DRD1, DSP, DUSP3, EFNA4, EGFR, ELF4, ELK4, ERG, ESRRA, FADS3, FERMT2, FMO2, FOXG1, FXR1, GALNT1, GART, GLRX, GNAO1, GNL2, GPRASP3,
GZMK, H1-10, HESX1, HOOK2, IDH2, IKBKB, ITIH3, KCND3, KDSR, KYAT3, LDLR, LLPH, LRRC41, MARCKS, METTL4, MIIP, MISP, MSH6, NENF, NEU2, NIBAN1, NOC2L, PGM1, PMAIP1, PROS1,
PUM2, RAB27A, RBM6, RPAP1, RPS6KA1, RSU1, SHB, SHC1, STAT5B, TACC2, TFDP1, TIMM17B, TOR1A, USP14, WBP1L, WIPI1, WWC2
